Gastric Mst4F Ubccre Mst4 GSE142644 1
Mus musculus, Enrichr library RNAseq Automatic GEO Signatures Mouse

Study: GSE142644
Set type: genes differentially expressed between conditions of a GEO RNA-seq study

Up-regulated or higher (250):
1700071K01Rik, Aar2, Abcd1, Actr5, Ahsa1, AIM1, Akr1b1, Akr1c6, Akt1s1, Alg6, Amd2, Anapc7, Ap4e1, Atad3a, Atp6-ps, AW209491, B2m, Baz1a, BC024978, Bop1, Brpf3, Ca1, Cant1, Cap2, Capza1b,
Capza2, Ccdc34, Ccdc63, Ccnb1, Cd63, Cenps, Cep20, Cetn2, Cetn3, Chac2, Clca1, Clpb, Clspn, Coq6, Cpeb2, Dars2, Dcaf6, Dcaf8, Dennd5b, Dennd6a, Depdc5, Dhx38, Dmbt1, Dmrta2, Dolk,
Dzip3, Eef1e1, Ehf, Eif4a1, Eif4ebp3, Eif4g2, Eif5a, Eif5al3-ps, Eloa, Emc6, Emg1, Ensa, Epc2, Etfdh, Fastkd5, Gabpa, Gatb, Gemin4, Glyr1, Gm10259, Gm11434, Gm12099, Gm12608, Gm12667, Gm12846,
Gm12906, Gm13148, Gm13722, Gm14935, Gm15808, Gm1848, Gm18692, Gm18699, Gm20537, Gm20662, Gm2734, Gm28539, Gm37246, Gm37559, Gm43096, Gm5596, Gm5641, Gm5692, Gm5778, Gm6195, Gm7241, Gm7324, Gm8774, Gm8797, Gm9027,
Gm9673, Gnl2, Gosr1, Gpn1, H2-D1, H2bc21, H2bc4, Hars1, Hmg20a, Hmgn2-ps, Homer3, Hspd1, Hspd1-ps3, Ift122, Ift52, Ilkap, Immp1l, Ints9, Ipo4, Itpa, Jmjd8, Kif20b, Kif3b, Klhdc10, Krr1,
Krt19, Lamtor1, Lancl2, Lasp1, Dld, Lgals4, Lman2l, Lypd8, Lztr1, Map1a, Map3k14, Mapre1, Marcks, Me2, Metap1d, Mfn1, Atr, Mmab, Mok, Morn2, Mpv17, Mre11a, Mrpl46, Mrpl54, Msrb1, Mterf1a,
Mtf1, Mtg1, Muc2, Mybbp1a, Mycbp, Myo5c, Nabp1, Nbea, Ncoa1, Ncoa2, Nlgn3, Npm3-ps1, Nsrp1, Nsun3, Oard1, Orc5, Osgepl1, Pdap1, Pdss1, Pigr, Pin4-ps, Pitrm1, Pla2g4a, Plekha7, Plgrkt,
Plk1, Plk2, Plpp3, Pnpt1, Poglut1, Polr3h, Ppp1cc, Ppp3cb, Prdm11, Prmt1, Prmt6, Prpf6, Ptbp2, Ptpa, Ptprk, Puf60, Rbm8a2, Relch, RP23-457I3.2, Rpf1, Rpl26-ps2, Rps2, Rps23, Rpsa-ps10, Rtn4ip1,
Sanbr, Scamp4, Slc25a46, Slf2, Slit2, Smdt1, Snapin, Sox8, Spop, Sprr2a2, Srsf3-ps, St7, Stk3, Szt2, Tarbp2, Tasp1, Tbc1d19, Tbc1d7, Tet3, Tgfb3, Tgfbr2, Tle4, Tmem117, Tmem237, Tor1a,
Tor1b, Traf3, Trappc3, Trim39, Trip4, Trnt1, Tsc1, Ttc27, Ttc5, U2af2, Ubb-ps, Ubr3, Usp16, Usp46, Vav3, Wdr35, Wdr36, Wdr75, Yrdc, Zbtb12, Zcrb1, Zdhhc16, Zfp273, Zfp462

Down-regulated or lower (250):
1700066M21Rik, 5730416F02Rik, Aars1, Acbd5, Ahcyl1, Akirin1, Akr7a5, Amd1, Ankib1, Ap3s1-ps1, Apbb2, Arel1, Arhgap1, Arhgef2, Arl2bp, Arl6ip1, Asns, Atg101, Atp1b3, Atp8b2, Auh, Bcar3, Bcl6, Bcorl1, Bicdl1,
Blvra, Bmp2, Bmp6, Btbd3, Capg, Cask, Cbx1, Ccp110, Cd9, Cdip1, Cdkn1a, Chic1, Chrac1, Clic4, Cmtm4, Cnppd1, Comtd1, Cox7c-ps1, Cps1, Crabp2, Crem, Crtc3, Cspg4, Ctnnb1, Cyld,
Cystm1, Ddit3, Dennd10, Dnajb9, Dnmt3a, Dsp, Eif1, Eif2s3y, Eif4h, Eno3, Entrep3, Nbl1, Epb41l2, Eps8l2, Ergic1, Eva1c, Exosc1, Fads3, Fam8a1, Fbn1, Fgfr1, Flnb, Fndc3a, Foxc1, Foxc2,
Foxd1, Fubp3, Gata2, Gins1, Glb1, Glud-ps, Glud1, Gm13237, Gm13444, Gm13730, Gm14686, Gm15211, Gm15801, Gm15936, Gm20517, Gm4991, Gm5537, Gm5864, Gm6565, Gm7901, Gm8770, Gm8783, Gna13, Gng5, Gpr176,
Gprc5a, Gsn, Hdac4, Hddc2, Herpud2, Hspa1a, Hspa5, Ift25, Igsf3, Ist1, Itga5, Itgav, Itpr1, Kcnc4, Kiz, Klf5, Krt14, Krt17, Krt81, Krt82, Krt86, Lamb3, Ldlrap1, Lgals3, Lmo7,
Lpgat1, Lrp11, Lrrc8a, Lypla2, Mamld1, Manf, Mapk4, Mars1, Mast2, Mlxipl, Mmp15, Morc4, Mov10, Myo1c, Myo1g, N4bp2l2, Naa30, Nid2, Npc1, Npr3, Nptx1, Nr4a1, Nr4a2, Nr4a3, Nrep,
Oaf, Oga, Olfm1, Pappa, Pcdh1, Pcid2, Pdlim5, Pdzd8, Pgk1, Pgk1-ps3, Pgrmc1, Pi4k2a, Pja2, Plod3, Plxna4, Plxnd1, Podxl, Ppib, Ppp1r15b, Prkcd, Prss23, Psmd10, Ptgs1, Ptp4a1, Ptprn,
Rab14, Rab1a, Rab9b-ps1, Raf1, Ralgps2, Rcn1, Rhobtb3, Rhof, Riok3, Rnf130, Rnf182, Rnf38, RP23-129K15.1, RP23-144N15.3, Rpl12, Rsbn1, Rtn4rl2, Runx2, Sar1a, Scara3, Sfxn3, Sgpp1, Shmt2, Siah1a, Slbp,
Slc23a2, Gda, Slc39a1-ps, Slc3a2, Slc44a1, Slc6a9, Slc7a5, Smap1, Smoc1, Snx27, Socs4, Spock1, Spryd3, Spsb3, Srpra, Ssr1, Stard3nl, Stat5a, Stk26, Stk32c, Stk35, Stx16, Stxbp1, Tead1, Tes,
Tfap2a, Tfeb, Tfg, Tgfb2, Timp2, Timp3, Tom1l1, Tpst2, Trim29, Trim46, Tspan13, Ube2v2, Ube2z, Ubn2, Usp3, Vps26c, Wars1, Wdr41, Wdr45b, Wnt11, Wnt6, Ywhaq-ps2, Zbed6, Zbtb2, Zfyve1
